Gene set: CRCGN017_MCF10A.TP53.M_24H:J16
Species: Homo sapiens
Database: Harmonizome dataset Carcinogenome Chemical Perturbation Carcinogenicity Signatures
Description: p,p'-dichlorodiphenyl sulfone 100.8 um perturbation at 24 h in MCF10A.TP53.M (Carcinogenome)
Set type: small molecule perturbation
Association: gene-small molecule perturbation associations by differential expression of gene following small molecule perturbation
Measurement: gene expression by L1000 assay

Increased expression (9):
KLHL9, SPAG4, DHRS2, HBA1, ADAM10, CNRIP1, PCCA, BDH1, PCK2

Decreased expression (16):
- CIAPIN1 (cytokine induced apoptosis inhibitor 1)
- ITGAE (integrin subunit alpha E)
- SCYL3 (SCY1 like pseudokinase 3)
- PCNA (proliferating cell nuclear antigen)
- HAT1 (histone acetyltransferase 1)
- P2RX5 (purinergic receptor P2X 5)
- CLTB (clathrin light chain B)
- HEATR1 (HEAT repeat containing 1)
- COTL1 (coactosin like F-actin binding protein 1)
- TOR1A (torsin family 1 member A)
- HMGCS1 (3-hydroxy-3-methylglutaryl-CoA synthase 1)
- APOBEC1 (apolipoprotein B mRNA editing enzyme catalytic subunit 1)
- MSMO1 (methylsterol monooxygenase 1)
- MGLL (monoglyceride lipase)
- MYNN (myoneurin)
- CRNN (cornulin)
